ESRRG DEFICIENCY MOUSE GSE8199 CREEDSID GENE 665 DOWN
Mus musculus (genes given as human orthologs), ChEA3 benchmark signatures

Content: genes that go down after a single transcription factor is knocked out, knocked down or overexpressed (GEO study)

Genes (226):
BEX3, FITM1, CCNB2, PHF5A, NUP62, YBX1, NT5DC2, RPLP1, MYL4, NDUFA3, RACK1, MRPS21, MYH7, BCAM, UBA52, COX5B, SUB1, TMOD1, RPL35A, SNRPD2, AP2M1, PPIB, RPL37A, MYBPC3, HCFC1R1,
DMAC1, PAM, LDHA, NONO, ATP5F1A, TIMM13, CITED1, ATP5MC1, COX8A, POLR2L, ADPRHL1, HSPB1, TNNI1, CLIC1, IDH3G, ACO2, TIMM10, TMA7, TIMM17A, ATP5F1E, REEP5, NDUFB8, TNNT1, GLRX5, CPT1B,
RASL11B, APOO, RPL28, MCRIP2, UBE2S, GAPDH, AURKAIP1, FXYD1, SUMO3, RPL11, FDX1, RPS23, ACAA2, SLC25A5, PHPT1, SMDT1, BSG, TBCB, PDHB, GRPEL1, PSMB6, LCLAT1, MRPS16, BANF1, ETFB,
VEGFB, SEC61B, COX6A2, TNFRSF12A, HADH, NDUFB9, MRPS28, HADHA, RPS15, CTSD, NDUFS3, APRT, PGAM2, SERF2, OLFML2B, ANAPC5, PSMC3, RANBP1, GSTA4, ECI1, MRPL23, PSME1, CKMT2, RABGGTB, ECH1,
PKM, PSMA4, PRDX3, ANP32A, PRC1, RPLP2, C1QBP, PYGM, VDAC1, PSMB5, HSPD1, CRIP2, ELP5, RPS14, NDUFB3, PCNA, POPDC2, AIFM1, ELN, UFC1, FAM162A, CDC37, CHCHD2, NDUFV2, TCP1,
RPL23, RPL4, SOX18, PDHA1, NAXE, GPX4, RPL27A, KDR, GALT, PEBP1, TIMM8B, PSMB3, DCTPP1, ACADVL, NDUFS7, LDHB, TOMM7, PHB1, CD81, MANF, IDH2, RPL19, TMEM41A, MIF, ENO3,
KCNE1, RPL18A, NDUFS1, RPSA, MB, NTN1, RPS17, SMYD2, ALAD, STUB1, DRAP1, UQCRC2, MCEE, CASQ2, ETFA, RPS3, RPL36AL, RPL26, MRPL43, RPL41, COX6B1, ACADL, HINT2, RPLP0, HIGD2A,
VPS28, UBXN1, TIMM23, KLHDC3, MRPS35, SAP30, GPX3, CYC1, NDUFV3, LMOD2, FABP3, ACADM, SUMO2, CDC34, MRPL40, EFNB3, HSPB2, PSMD8, MPI, AP2S1, HSP90AB1, MYL2, SARAF, SLC25A3, GRHPR,
RPS5, NEDD8, PIGQ, CHCHD4, NDUFS2, H19, EEF2, ACTC1, EIF3C, EEF1A2, HOPX, TMEM71, OAZ1, NDUFB7, ACTR3B, SDHB, TNNI3, PTGDS, UBE2C, POMP, STMN1, RPS26, SF3B5, PLN, MKI67,
SUCLG1
